SCD
Homo sapiens, Harmonizome dataset LINCS L1000 CMAP CRISPR Knockout Consensus Signatures

stearoyl-CoA desaturase (delta-9-desaturase). This gene encodes an enzyme involved in fatty acid biosynthesis, primarily the synthesis of oleic acid. Transcripts of approximately 3.9 and 5.2 kb, differing only by alternative polyadenlyation signals, have been detected. A gene encoding a similar enzyme is located on chromosome 4 and a pseudogene of this gene is located on chromosome 17. [provided by RefSeq, Feb 2012] (NCBI Entrez Gene Database, 6319)

Link: https://ncbi.nlm.nih.gov/gene/6319
Set type: gene perturbation
Association: gene-gene associations by differential expression of gene A following perturbation of gene B
Measurement: gene expression by L1000 assay

Increased expression (248):
ASNS STC2 ATF3 HSPA1A AKR1C2 TACSTD2 TRIB3 SPINK1 CD55 EGR1 CHAC1 AKR1C1 TPD52L1 SUPV3L1 SLC7A11 DHRS2 SLC38A1 BRD4 CADM1 ADM SULT1C2 GBP2 NPC1 SLC7A7 MET
XIC F13A1 PERP PPL S100A10 GABRE AIM2 SERPINA1 CDKN1A PFKFB3 PPP2R5E ANXA3 CNOT4 PDGFC AKR1C3 RTN4 HSPA4L DDIT3 TNFRSF10B FRS2 IGF2BP3 SRPK2 CXCL10 MNDA UPP1
MAGEA3 BMP2 MIR22HG SLC31A2 RBM47 TNFRSF21 PMAIP1 AKR1B10 KRT18 CEBPG SSX1 AREG LEF1 HSPA6 ALOX5 LYST FNDC3B MAP4K4 DOCK9 GAREM1 PMM2 SLC2A1 CA12 USP47 TAX1BP1
ADAM10 GADD45A S100A9 MYC GOLGA8A MYOF HACD3 EIF5B JUNB SIRT3 ANKRD11 ANKRD10 KLF7 NIBAN1 REEP5 CAV2 MAN2A1 HSPB8 GPRC5A ZNF711 ACSL1 FGFR2 SLC30A1 NBPF10 SOX9
CLDN1 AMOTL2 IL32 KRT17 CA2 HSPH1 MARK3 SPEN RNF6 CD40 KLF5 MAGEA1 CTSA PEG10 SLC3A2 DUSP5 NEAT1 CCNA2 EIF6 SPRR3 MAP1LC3B OLFML2B S100A12 H1-0 ANKRD12
ARPP19 MCM2 FSTL3 IFRD1 SPRR2B FBXL12 G6PD CCN3 ZBTB35 EIF5 TUFT1 RAB9A SLC7A5 RNF128 FOSB GBP1 ARG2 MBNL2 ANK2 CHMP4A ELP1 TNFRSF12A PXDC1 ATP6V1C1 PLEKHM1
TMEM87A FYN OGA YAP1 SARS1 MAFB FKBP4 RAB7A ABCC3 INHBE COL15A1 SC5D DNAJB9 BEX3 GOLGB1 AKAP17A MAPK6 SLC2A6 PDZK1IP1 GADD45B NIT1 TM4SF4 ABHD4 MEST LRRFIP1
RNF44 BAZ2A USP15 FGD6 RNF111 RRAGC PIAS1 RNF4 GATM SIK3 PCDH9 PGD GOLM1 SPRR1A SPAG9 TMEM135 EPB41L3 OSBPL2 FLRT3 PCSK5 FGG CLU ZNF281 SOCS1 IL18
FOXO1 CPD KDM6A APOLD1 MCL1 DDX21 BACH1 KPNA4 CHD7 BAG3 PLA2G4A TGFBI IGSF3 GAB2 NOTCH2 GARS1 USP6NL HNRNPA1 WARS1 SLC7A8 AOPEP DKK1 MS4A3 NOTCH2NLA OFD1
DNAJC2 HSPA9 ABHD3 BUD31 IDH3A TSC22D2 MAGEA12 GPX2 SERINC1 ATP10D CITED2 MB TASOR2 IL7R LAMB3 CREB5 COL11A1 CUL1 PKD1P1 TES MARCHF6 CSRP2 SPRR1B

Decreased expression (249):
RPS4Y1, EIF5A, MLPH, RARRES1, IFI6, BCHE, ARID4A, SLC44A4, LGALS1, IFITM1, DLK1, MT1E, RAMP1, CXCL12, POLE2, ISG15, SERPINF1, AQP3, IFIT1, FXYD6, LGALS13, THBS1, PTPRN2, SERPINB6, IFITM3,
SCGB1A1, SLC15A2, LXN, SRPX, ASRGL1, IFITM2, PROM1, PRKAR2B, TSPAN13, CASP10, LGR5, PDLIM3, LOXL1, C7, DCXR, MT1M, BIRC5, PODXL, MARCKSL1, ACTA2, LAPTM5, CCDC85B, SIVA1, LEFTY1, SPARC,
ASCL1, P4HA1, CEACAM5, ELK3, TUBA1A, ICAM2, C3, ADORA2B, SERPINA3, SPARCL1, COX16, HAMP, TRIB2, HERC5, ALDH1A3, MT1F, CHRDL1, IFI27, SLC25A11, CYBA, MSMB, PDGFRA, CALHM2, A2M, SPON1,
PLAT, RBM8A, IGFBP2, MUC16, COLEC12, MDK, PRR5L, MFAP2, PPP1CB, APOD, TIPRL, RSAD2, GINS1, RFC5, SLC4A4, SNCA, LGALS9, SLC39A8, FBLN5, HOPX, MT1HL1, RPS5, NPY, NR2F1, SRC,
ANXA6, TIMP1, MT1G, IGF1, FPGS, TFF1, RPL13, KANK2, DDX60, OAS2, RGS4, NBL1, ENTPD6, IMPDH2, ENG, ST6GAL1, NEFH, RNASEH2A, STK10, TRIP13, APPBP2, FASN, GREB1, KRT19, ABHD10,
MT1H, SUMO3, TMSB15A, STEAP1, SLC27A5, ICMT, TSPAN1, NPR3, IFI44, ENC1, LZTFL1, AKR7A2, ACP3, RNASE1, CD59, PRMT1, GAPDH, DOK5, MLF1, DDX11, PSMD10, APOC2, ADH1C, GPX1, ABCA8,
EMX2, AHCY, DHCR24, PTN, PLA2G2A, LSM4, TRMT2B, GPD1L, LAMP5, KLK2, HNRNPL, SCGB2A1, PTGIS, MAGEH1, POLR2L, GYPC, CLEC11A, ARMCX1, COL6A3, CYCS, TDP1, SPAG6, RGS10, HOXB13, SPCS3,
TCF21, TMEM160, VIM, SH3BGRL, FAM171A1, GAS1, CTNNB1, AKAP12, GOLPH3L, LPXN, CLDN3, SELENBP1, NEBL, FRZB, INSM1, MRPS16, SSR3, LIG1, PCYOX1L, CD177, DCK, SLC25A1, SNU13, PTGER2, CDH3,
SIDT1, AMD1, WWTR1, SMARCD2, AQP4, NOP53, MFNG, PCGF2, PRUNE2, GMDS, LDOC1, PTTG1, DHFR, RLIG1, PEG3, PIMREG, KLK3, LSM2, PSIP1, SLC22A4, TSPYL4, CDC25B, DES, FXN, CNIH3,
CD300A, QDPR, TTC19, RPS6KA1, MIA3, MEIS1, IFIT5, KLHDC3, MYH11, PRR7, DPYSL3, HCLS1, COG7, NUTF2, HERC6, RUVBL1, ANOS1, SH2B3, PRPS1, TGM2, CYP2A6, LMCD1, LAT2, UBE2M
